Niclosamide (olamine)_AsPC-1
Homo sapiens, Harmonizome dataset Tahoe Therapeutics Tahoe 100M Perturbation Atlas

Niclosamide (olamine) perturbation in AsPC-1 cell line (Tahoe Therapeutics)

Set type: drug perturbation
Association: gene-drug perturbation associations by differential expression of gene following drug perturbation
Measurement: gene expression by RNA-seq

Increased expression (100):
FLNB PSD3 MBOAT2 PLEC AHNAK BZW1 ERRFI1 ITGA6 LOC112694756 FTH1 NDRG1 SPTBN1 BAIAP2L1 FAM107B OGA SDC4 CAPRIN2 TSC22D2 ITPRID2 ARL6IP1 GRB10 ESYT2 ERO1A SLC2A1 KDM3A
UBA6 PGK1 OSBPL3 CDH17 LDHA FGD4 DSG2 PTMA ZNF292 ANXA2 MYH9 FGD6 ANLN ARHGAP5 S100A10 EFNA5 VCL NPAS2 FAM13A ABTB2 GPRC5A LHFPL2 ITPR3 KCMF1 ITGB4
BRWD3 BHLHE40 FSCN1 HPCAL1 SLC5A3 CAPN2 TPD52 EMP1 CTBP2 PRAG1 SMAD3 EEF2 CSTB CD59 NEK7 MPRIP PPARG PTPRF SERTAD2 VEZT ABL2 SLC38A2 TRIO HOOK2 ASAP1
PTPRJ ITGB1 SEMA4B KRT8 AFDN DCBLD2 KLF7 TUFT1 TNFRSF10D NPTN KCNK1 DSCAM TNIP1 CLIP2 PTK2B NCOR2 FOXO3 SBF2 S100A6 ANO6 MCU CLMN RNF19A ITSN1 SSBP2

Decreased expression (100):
TXNRD1, DHRS9, IGFBP3, HSP90AA1, SMURF1, SACK1A, TMSB10, LAMB3, TXNIP, EGFR, F3, HSPH1, KLK10, FTL, ARPC1B, RABGEF1, DDX60L, B2M, TPT1, ITGA2, ZSWIM6, PARD3, CLMP, TPM4, HMGA1,
AKAP9, EGR1, GULP1, EXT1, ANTXR2, PABPC1, SMC3, HSPA8, AK1, THSD4, MAP4K4, GFPT1, FOSL1, ZCCHC7, MXD1, GREB1L, ZBTB20, PDXDC1, SKAP2, PITPNC1, DIAPH1, RABGAP1L, RPL35A, VCAN, IMMP2L,
UBE2H, MAML2, RPS21, MIDN, ZFAND3, EIF2AK2, CD55, GBE1, IFI6, ARF4, GOLGB1, GARS1, RPLP2, SLC20A1, HSP90AB1, FERMT1, SRRM2, RPL23, PHLDA1, HERC4, PDE4D, ZMYND8, TRIP12, UPP1, PPARD,
HSPA9, EIF5B, HDAC9, IFI16, SVIL, USP34, FBXW7, THBD, UBAP2, FUT8, IER3, RPL31, FAM3C, DNAJA1, PCBP2, DIAPH2, LMO7, WAC, RAP1B, HSPD1, INPP4B, RPS13, RNF213, RPS27, AREG
